# Genes Changed In dSPNs Of HdhQ170 Vs HdhQ20 PMID32681824

Organism: Homo sapiens
Source: Enrichr library HDSigDB Human 2021
Set type: gene signatures collected for Huntington's disease research
Resource: https://www.hdinhd.org/

Genes (951):
ABCA1, ABCD2, ABHD14B, ABI1, ABI2, ABI3BP, ABL2, ABLIM2, ACAP3, ACVR1C, ADCY5, ADD1, ADD2, ADORA2A, AEBP2, AFF3, AGAP2, AGAP3, AGFG2, AGL, AGO2, AGO4, AHCYL1, AHDC1, AHI1,
AHNAK, AHSA2P, AJM1, AKAIN1, AKAP5, AKAP6, AKAP9, AKR1A1, AKT2, ANKRD11, ANKRD13A, ANKRD33B, ANKRD35, ANKRD45, ANKS1B, ANLN, ANO3, ANTKMT, ANXA5, AOAH, AP1AR, AREL1, ARF3, ARHGAP20, ARHGAP32,
ARHGAP33, ARHGAP42, ARHGAP5, ARHGEF9, ARID5B, ARK2C, ARL15, ARMCX5-GPRASP2, ARPP19, ARPP21, ARRB1, ASH1L, ATAT1, ATF6, ATF7IP, ATG13, ATG7, ATL2, ATOX1, ATP1B2, ATP2A2, ATP2B1, ATP2B2, ATP5F1B, ATP5F1C,
ATP5PD, ATP5PF, ATP6V1B2, ATP6V1F, ATRAID, ATXN1, AUTS2, B2M, BAG5, BAIAP2, BAZ1A, BCL11B, BCL2, BCR, BEND3, BEX1, BEX2, BEX3, BID, BNIP2, BRD4, BRINP3, BSN, CACNA1E, CACNA2D3,
CACNB1, CACNB2, CACNB3, CACNG3, CALM1, CALM2, CALM3, CALN1, CAMK1D, CAMK2B, CAMK2D, CAMK2N1, CAMK2N2, CAMK4, CAMKK1, CAMKK2, CAMKV, CAMSAP1, CAP1, CAST, CBX4, CBX6, CCDC122, CCM2, CCND2,
CCNG2, CCNK, CCT2, CCT5, CDC42, CDH18, CDH4, CDK13, CDK17, CDK19, CDK5R1, CDK7, CDKL5, CDKN1A, CELF1, CEP104, CEP128, CERS2, CFAP36, CHD4, CHI3L1, CHN1, CHST1, CIART, CIC,
CIPC, CIRBP, CIT, CITED2, CKB, CLASP2, CLSPN, CNKSR2, CNR1, CNST, COCH, COMMD3, COPA, COPG1, CORO2B, COX5A, COX6B1, COX7B, CPLX2, CPNE9, CRACDL, CREBRF, CRIP2, CRY1, CST3,
CTNNA1, CTNND2, CTTNBP2, CTXN1, CX3CL1, CXCL14, CXXC4, CYFIP2, CYLD, DAB1, DAB2IP, DACH1, DAGLA, DAZAP2, DBP, DCAF6, DCLK1, DCLK3, DCX, DDIT4L, DDN, DDX6, DEGS1, DENND11, DGKB,
DGKZ, DGLUCY, DHRS1, DHTKD1, DIRAS2, DIS3, DIXDC1, DLEU7, DLG2, DLG4, DLGAP2, DLGAP3, DMTN, DNAI4, DNAJB4, DNAJC15, DNMT3A, DOCK3, DOCK4, DOCK7, DPP8, DPY19L3, DPYSL3, DRAP1, DRD1,
DRD2, DSTN, DUSP1, DUSP14, DUSP18, DUSP6, DUSP7, DUSP8, DYM, E2F6, EBPL, ECE2, ECI2, EEF1A1, EEF1A1P5, EFNB3, EGR1, EGR2, EGR3, EGR4, EID1, EIF1AX, EIF1AY, EIF3E, EIF4A2,
EIF5, ELMO1, ELMOD1, EMX2OS, ENAH, ENC1, ENKUR, ENTPD5, EPB41L1, EPYC, ERC2, ETNK1, ETV5, EYA1, FABP7, FAF1, FAHD2A, FAHD2B, FAIM2, FAM120A, FAM163B, FAM168B, FAM184B, FAM3C, FAM43A,
FARSB, FAT1, FBXL16, FBXL3, FEZ2, FGFR1OP2, FHIP2B, FLYWCH2, FMC1, FMC1-LUC7L2, FMNL1, FNBP4, FOSL2, FOXG1, FOXO1, FOXO3, FOXP1, FPGT, FUOM, FUS, G6PD, GAP43, GAREM1, GAS5, GAS7,
GASK1B, GCSH, GDI1, GEMIN7, GFOD1, GGACT, GIT1, GLRX, GNA11, GNAO1, GNB5, GNG3, GNG4, GNG5, GNG5B, GNG7, GPCPD1, GPD1, GPM6B, GPR155, GPR158, GPR26, GPR83, GPR88, GPRASP1,
GPRASP2, GPRIN3, GPT2, GPX6, GRAMD1B, GRIK2, GRIPAP1, GRM1, GRM4, GRM5, GSDME, GSG1L, GSK3B, GSTM1, GSTM2, GSTM5, GSTO1, GTF3C6, GUCY1A2, GXYLT1, GZF1, HACD2, HDAC1, HDAC11, HECW2,
HES6, HIGD2A, HIGD2B, HINT1, HIPK1, HIPK4, HIVEP2, HLF, HMGN1, HMGN3, HMGN5, HOMER1, HPCA, HPCAL4, HRAS, HRH3, HRK, HSD17B11, HSDL2, HSPA8, HTR1B, HTT, ID4, IER5, IFI27,
IFI27L1, IFI27L2, IFNGR2, IFT22, IFT74, IGSF10, IL17RC, IMP4, INF2, INKA2, INPP4A, INPP5J, INPPL1, INSYN2B, IPPK, IQSEC1, IQSEC2, IRGM, ISCU, ITGA9, ITPKA, ITPR1, IVNS1ABP, JADE2, JCAD,
JPH4, JUP, KALRN, KAZN, KBTBD11, KCNA4, KCNAB1, KCNB1, KCND2, KCNIP2, KCNJ4, KCNK2, KCNQ2, KCNQ5, KCTD1, KCTD17, KDM2A, KDM3A, KDM3B, KDM4B, KDM7A, KHSRP, KIAA0232, KIAA1549L, KLF9,
KLHDC2, KLHL2, KLHL4, KLHL5, KMT2A, KRT9, LAPTM4A, LAPTM4B, LDLRAD4, LGALS8, LIMCH1, LIMD1, LIN7C, LINGO3, LMO2, LPCAT4, LPP, LRRC10B, LRRC9, LRRN3, LRRTM1, LSM14A, LYNX1, LYNX1-SLURP2, LZTS3,
MAGED1, MAMLD1, MAOA, MAOB, MAP3K12, MAP3K3, MAP6D1, MAPK1, MAPK4, MAPK6, MAPK8IP1, MARCKSL1, MARK2, MAST3, MBD2, MBD6, MBNL1, MBNL2, MCTP1, MDGA2, MDH1, MEAF6, MEF2D, METAP2, MGST1,
MIB1, MIDN, MIF, MINK1, MKRN1, MKRN4P, MLF2, MN1, MORF4L1, MORF4L2, MORN2, MPRIP, MRO, MRPL13, MRPL39, MSI1, MSL1, MSRB2, MTCL1, MTPN, MTX3, MXD1, MXI1, MYH14, MYO18A,
MYO6, MYT1L, NAA50, NACC1, NAGK, NAPA, NAV1, NAV2, NBDY, NCKAP1, NDFIP2, NDRG2, NDRG3, NDRG4, NDST4, NDUFA12, NDUFB11, NDUFB3, NDUFB5, NDUFB8, NDUFC2, NDUFC2-KCTD14, NDUFV3, NEBL, NECAB1,
NEDD4L, NEDD8, NEK7, NETO1, NETO2, NFE2L1, NGEF, NGRN, NHSL2, NIN, NINJ1, NOL3, NOMO1, NOMO2, NOMO3, NOP10, NPAS2, NPAS4, NR1D1, NR3C1, NR4A1, NR4A3, NREP, NRIP1, NUS1,
OGT, OLIG1, ONECUT1, OSBPL8, PACS1, PACSIN1, PARD3, PARL, PARVA, PCBD2, PCDH19, PCDH20, PCDHGC3, PCP4, PCSK1N, PDE10A, PDE1B, PDE4DIP, PDE7B, PDE8A, PDE8B, PDP1, PDPK1, PDPK2P, PDXK,
PDZD2, PEG10, PELI1, PELI2, PENK, PER1, PER2, PER3, PFKFB3, PGAM1, PGAM4, PGBD5, PHACTR1, PHYH, PHYHIP, PIAS1, PITPNC1, PITPNM2, PITPNM3, PLCB1, PLCB3, PLEKHA5, PLEKHG2, PLK2, PLK5,
PMEPA1, PNRC1, POGLUT3, POLR2A, POLR2B, POU3F1, POU3F3, POU4F1, POU6F2, PPIA, PPM1F, PPP1CA, PPP1CB, PPP1R12C, PPP1R16B, PPP1R1A, PPP1R1B, PPP1R37, PPP1R9A, PPP1R9B, PPP2R2A, PPP2R5A, PPP2R5D, PPP3CA, PPP3CB,
PPP3R1, PPP4R4, PPP6R1, PPTC7, PRAF2, PRDX1, PRDX2, PRIMA1, PRKCB, PRKCE, PRKCI, PRKCZ, PRKRA, PRNP, PRPSAP1, PRR13, PRR14L, PSAT1, PSD, PSD3, PSME1, PSME2, PTCD1, PTK2B, PTMS,
PTPA, PTPN11, PTPN4, PTPN5, PURA, PWWP2B, PYGB, PYGM, RAB11FIP3, RAB15, RAB39A, RAB6B, RALGAPA1, RALGPS2, RAP1GAP, RAPGEF2, RAPGEF4, RAPGEFL1, RARB, RASD2, RASGEF1A, RASGRP1, RASSF3, RBFOX1, RBM11,
RBM28, RBM3, RBM34, RBM39, RCAN2, RDX, RFLNB, RGS10, RGS14, RGS20, RGS4, RGS7BP, RGS9, RHOBTB2, RIC8B, RILPL1, RIPOR1, RLIM, RMND5A, RMND5B, RNF111, RNF144A, RNF169, RNF44, RNF6,
ROMO1, RPL13, RPL26, RPL26L1, RPL32, RPL35A, RPL37, RPL39, RPL4, RPL7, RPLP1, RPRM, RPS20, RPS24, RPS3A, RPS4X, RPS6KA4, RPS6KA5, RPS8, RPS9, RRAGD, RUFY3, S100A10, S100B, SAMD14,
SAT2, SBK1, SBNO1, SCAPER, SCCPDH, SCG5, SCN2B, SCN4B, SCRN1, SDHA, SDHAF4, SEC14L1, SEC14L3, SELENOH, SELENOM, SELENOW, SEMA7A, SEPTIN3, SEPTIN5, SERTAD2, SESN3, SF3B6, SFMBT2, SH2D5, SH3BGRL2,
SH3BGRL3, SH3RF2, SHANK3, SHISA2, SIK1, SIK2, SIK3, SIPA1L1, SIPA1L3, SKAP2, SKI, SLC10A2, SLC18B1, SLC24A2, SLC25A23, SLC25A25, SLC41A1, SLC4A4, SLC8A2, SLMAP, SMAD3, SMAD4, SMARCD1, SMC4, SMIM10L1,
SMIM26, SMIM30, SMPD4, SMURF1, SNAPIN, SNRPN, SNTB2, SNURF, SNX12, SNX13, SOCS7, SORCS2, SORT1, SOX11, SPACA6, SPAG7, SPATA13, SPATA2L, SPOCK3, SPRED1, SPRED2, SPRY2, SPTBN2, SREBF2, SREK1,
SRF, SRGAP3, SRM, SRP14, SRP9, SRPK1, SRRM2, SRSF5, SSBP4, ST3GAL5, ST6GALNAC5, ST8SIA2, ST8SIA3, STAT1, STMN2, STOX2, STRN, STX1B, SUPT6H, SYNDIG1L, SYNE1, SYNGAP1, SYNPO, SYNPO2, SYP,
SYT2, SYTL2, TACC1, TAGLN3, TAOK1, TAOK3, TATDN1, TBC1D30, TBC1D8, TBCA, TBCB, TCEAL3, TCEAL5, TCEAL9, TCERG1, TCF7, TCP11L1, TCP11L2, TCTA, TDRP, TEAD1, TEF, TESC, THOC7, THSD7A,
TIAM2, TIMP2, TIMP3, TJP1, TLE1, TLK1, TLNRD1, TMEM114, TMEM183A, TMEM183BP, TMEM196, TMEM229A, TMEM238, TMEM242, TMEM243, TMEM263, TMOD2, TMSB4X, TNIK, TNKS2, TNNT2, TNS1, TNS2, TOMM70, TONSL,
TPM1, TPM2, TPMT, TRAK1, TRAPPC1, TRERF1, TRIM11, TRIM37, TRIM9, TRMT2B, TSC1, TSEN15, TSHR, TSN, TSPAN6, TSPOAP1, TTC3, TTL, TUBA1A, TUBA1B, TUBA4A, TXN, UBALD1, UBE2D3, UBE2G2,
UBL3, UBL5, UBN2, UBTF, UBXN2B, UNC13A, UQCRH, UQCRHL, USP31, VDAC3, VPS26B, VRK1, VWA5A, WIPF2, WIPF3, WLS, WNT8B, WT1, WWC1, WWTR1, XRCC5, YPEL2, YWHAQ, ZBTB10, ZBTB11,
ZBTB18, ZBTB7A, ZC3H12C, ZCCHC14, ZEB1, ZFAS1, ZFHX2, ZFYVE28, ZMAT3, ZMAT4, ZMIZ1, ZMIZ2, ZMYND8, ZNF180, ZNF236, ZNF250, ZNF365, ZNF488, ZNF532, ZNF609, ZNF670, ZNF706, ZSWIM5, ZSWIM6, ZWINT,
ZYX

Study: PMID:32681824
